Chlorobenzene-500 mg/kg in CMC-Rat-Heart-5d
Rattus norvegicus, Enrichr library DrugMatrix

Set type: genes differentially expressed in rat or human cells and tissues after a compound
Resource: https://ntp.niehs.nih.gov/drugmatrix/

Up-regulated or higher (322):
Atp5mc1, Clpx, Habp4, Ndufa5, Ifrd1, Dram2, Psma2, Ucp2, Baiap2, LOC120101643, Sln, Bud31, Tsc22d1, Enc1, Stat3, Ccn2, Mif, C1qc, Depp1, Emc3, Pde4dip, Nob1, Ccl2, Atp5mc2, Ramp2,
Ugp2, Ciapin1, Cox17, Bfar, Adamts1, Stradb, Acaa2, Zfp36l2, Sorbs1, Csde1, Hspa8, Eef1g, Plaat3, Tmod1, Sesn1, Uqcrh, Ldaf1, Ube2g1, Mrpl45, Hspb6, Tmem126a, Cyb561, Mrps35, Mxd4, Mrfap1,
Chmp5, Psma1, Ndufb5, Rheb, Rapgef5, Cisd2, Ndufa3, Rhoa, Pcca, Pln, Auh, Igfbp6, Mpc1, Snrpb, Micos10, Tcp1, Gpihbp1, Hspb7, Rpsa, Ctss, Rnase4, Polr2f, Cd63, Ccnd2, Etfb,
Sts, Glul, Fkbp5, Pofut2, Park7, Cblb, Rpl23, Abhd2, Ldhb, Fam162a, Mrpl18, Nfe2l2, Ube2f, Rpl6, Pdk4, Irf9, Sypl1, Fhl1, Fam111a, Kansl2, Lmod2, Psmb3, Slc25a4, Spsb1, Cycs,
Usp28, Tomm20, Jam2, Rps11, Atf3, Pmpca, Klf9, Dcn, Acadvl, Adamtsl4, Gtf2h5, Rps3a, Nudt3, Mfge8, Ivns1abp, Ccng1, Vamp5, Gda, Oas1k, Bcr, Tcea3, Myl3, Gatad2b, Abra, Acat1,
Rangrf, Ifngr1, Fgl2, Acox1, Mgp, Ckm, Cipc, Atp5f1c, Ndufb11, Baat, Lgals3, Rps5, Tomm22, Tnfrsf12a, Mrpl43, Higd2a, C1qb, Gpcpd1, Uba3, Tmem252, Actn2, Slc2a4, Cdk11bl1, Pcbp1, Ece1,
Acadl, Penk, C17h6orf62-ps1, Lmcd1, Mylk3, Scp2, Pgap6, Dab2ip, Clu, Eif5, Hbs1l, Pccb, Gbe1, Tpm1, Xirp1, Rpl32, Itgb1, Atp6v0b, Wdr77, Zfp330, Ddx27, Arl8b, Txnip, Hprt1, Nap1l4,
Cisd1, Lrg1, Pnpla2, Bag3, Cyp4b1, Coq10a, Anp32e, Cdv3l1, Clic5, Coa5, Amfr, Ndufb8, Isg20l1, Pdlim3, G3bp2, Sertad1, Hibadh, Usp2, Cct2, Hmox1, Capg, Wbp1l, Eef1b2, Xdh, Txn1,
Serping1, Ubqln1, Pdrg1, Iars1, Sumo3, Kars1, Rps17, Adh1c, Rpl10a, Vdac3, Acta1, Sod2, Trim72, Rnf10, Tsc22d3, Ndufb7, Echs1, Eif3h, Fech, Mrpl16, Anapc5, Id1, RGD1561181, Napa, Csrp3,
Cd36, Cdc42ep4, Atp5f1a, Sod1, Gadd45a, Ndufaf8, Sdhb, Armc10, Zc3h15-ps3, Aldh6a1, LOC494529, Cebpd, Eif4ebp1, Wdr83os, Adsl, Ndufs2, Pla2g4a, Aifm1, Pfdn2, Pxmp2, Rps20, Wsb2, Sfr1, Ppp1cb, Pacc1,
Mag, Klhl41, Hspb8, Plekhb2, Ppfibp1, Vmp1, Tcp11l2, Palm2akap2, Ppp2cb, Bag2, Apoo, RT1-Da, Btg2, Resf1, Chpt1, Sdcbp, Pdp1, Dnaja2, Rnasek, Psmd2, Gspt1, Tgoln2, LOC690109, Optn, HIAT1,
Zdhhc4, Rad23b, Rbm3, Sema6b, Npm1, C1qbp, Vdac2, Nop10, Suclg1, Snx5, Esd, Gstp1, Dph3, Ndufb10, Sult1a1, Gabarap, Gfpt2, Cavin1, Rps8, Arrdc2, Rnps1, Churc1, Dgat2, Rpl29, Hadhb,
Tmem256, Cd14, Ybx1, Ybx3, Entrep1, Fam107a, Fth1, Ppp2ca, Cavin3, Ptpn11, Asic3, Arl2bp, Mmp14, Jade1, Nr0b2, F3, P2rx5, Sparcl1, Serf2, Rab21, Herpud1, Lyve1

Down-regulated or lower (278):
Sorbs2, Btbd1, Col5a1, Mlip, Bzw1, Tmem50a, Prph, Myh9, Nnt, Tarbp2, Mmp2, Capn15, Tnni3, Ywhah, Mrps33, Zeb1, Sparc, Cfap20, Dyrk2, Maged2, Ppp1r14c, Slc38a2, Arap1, Selenop, Atp5mc3,
Ncoa1, Lzts2, Phldb1, LOC685548, Cavin2, Cxcl12, Cox5a, Tmem38a, Cops4, Coq3, Casq1, Lage3, Pdia3, Dynll1, Cops9, Akt1, Tuba1b, Zfp36l1, Mims1, Vps51, Kgd4, Hhatl, Cep85, Sgcb, Agrn,
Actl6a, Myh11, Vegfa, Gsta2, Smad5, Serpinh1, Lum, Mmp15, Rps10, Adora3, Irx4, Igfbp5, Nedd8, Nid2, Ppif, Col6a3, Slc35f5, Mcrip2, Nudt4, Copb2, Plpp3, Ckap5, Alas1, Rtl8a, Ldb3,
Prp2, Pmp22, Dhrs7c, Rev3l, Hrc, Tsc22d4, Calm2, St3gal6, Akr1b1, Tubb4b, LOC100910973, Hopx, Hacd1, Xpo7, Rbpms, Col4a1, Kdelr2, Rxrg, Dnajc15, Trim35, Lamb2, G0s2, Pabir1, Tnni3k, Mrpl17,
Obscn, Atp5pb, Tmem65, Lix1l, Mavs, Hrg, Selenof, Ttyh3, Col4a5, Camk1, Tagln2, Mrpl28, Pitpnb, Tpt1, Perp, Rhoc, Man1c1, Htra3, Nedd4, Pgam1, Cdc42, Plxnd1, Dsp, Dennd5a, Urod,
Cox8b, Bsg, Ephx2, Rnpep, Stmn1, Fzd5, Ntmt1, Sh3bgr, Cpt1b, Trak1, Nlgn2, Ldha, Cxxc5, Msl2, Cav1, Rpl10, Sert1, Rbpms2, Inhbe, Zfp219, Arhgap21, Pla2g5, Canx, Dnaaf9, Rrad,
Sema6a, Ccdc141, Miga2, Slain2, Tppp3, Myadm, Clns1a, Macrod1, Bzw2, Arid2, Strip1, Pacsin2, Egln3, Kmt2b, Tns1, Cbx6, C20h6orf136, Pgk1, Fhl2, Ibsp, Ctbp1, Slc12a7, Ldhal1, Psmb7, Arf5,
Cox10, Ccdc80, Eln, Mpnd, Rpl12, Efnb3, Tfrc, Acadm, Pkp2, Ppp1cc, Dhrs11, Gypc, Cox6a2, Fbln5, Schip1, Tspan12, Efr3a, Mybpc3, Dmac1, Atp5f1d, Laptm4b, Pgap4, Loxl1, Tle5, Bmal1,
Pnrc1, Ndufs7, Col6a1, Lrrc4b, Pecr, Acsl1, Cox7b, Flna, Psme1, Kat2b, Agl, Map4k3, Ankrd10, Dlc1, Rps6, Hmgn3, Fam120a, Nek7, Adprhl1, Gja1, Glod5, Hspa5, Strn4, Hk1, Scn7a,
S100a16, Col5a3, Tigar, Prdx2, Mef2a, Uqcc2, Armcx3, Get4, Idh3g, Gask1b, Popdc2, Rack1, Marcks, Nrep, Vps29, Dennd2b, Tmem14c, Fblim1, Hmga2, Nexn, Marchf6, Itgb1bp2, Mknk1, Pcolce, Snrnp27,
Lamp1, Casq2, Tacr1, Hspb3, Stard7, Slc25a3, Plpp7, Vim, Nfib, Tmem41a, Hadh, Rhot1, Hand1, Alas2, Sox18, Acta2, Grpel1, Selenow, Rab3a, Hnrnpm, Immt, Spink8, Tmcc2, Pkdcc, Sub1,
Abi3bp, Smtn, Unc119
